Set: Pravastatin (sodium)_HS-578T
Species: Homo sapiens
Database: Harmonizome dataset Tahoe Therapeutics Tahoe 100M Perturbation Atlas
Description: Pravastatin (sodium) perturbation in HS-578T cell line (Tahoe Therapeutics)
Set type: drug perturbation
Association: gene-drug perturbation associations by differential expression of gene following drug perturbation
Measurement: gene expression by RNA-seq

Increased expression (100):
- ATP13A3 (ATPase 13A3)
- TIMP3 (TIMP metallopeptidase inhibitor 3)
- TRIO (trio Rho guanine nucleotide exchange factor)
- TPM4 (tropomyosin 4)
- KCNMA1 (potassium calcium-activated channel subfamily M alpha 1)
- SPOCK1 (SPARC (osteonectin), cwcv and kazal like domains proteoglycan 1)
- NAMPT (nicotinamide phosphoribosyltransferase)
- HNRNPA2B1 (heterogeneous nuclear ribonucleoprotein A2/B1)
- STC1 (stanniocalcin 1)
- LOXL2 (lysyl oxidase like 2)
- SPAG9 (sperm associated antigen 9)
- RPS8 (ribosomal protein S8)
- PTK2 (protein tyrosine kinase 2)
- YWHAZ (tyrosine 3-monooxygenase/tryptophan 5-monooxygenase activation protein zeta)
- RASA2 (RAS p21 protein activator 2)
- CANX (calnexin)
- SQLE (squalene epoxidase)
- ITGA5 (integrin subunit alpha 5)
- CXCL8 (C-X-C motif chemokine ligand 8)
- BZW1 (basic leucine zipper and W2 domains 1)
- COL1A2 (collagen type I alpha 2 chain)
- ANKRD11 (ankyrin repeat domain 11)
- PDE10A (phosphodiesterase 10A)
- ZNF292 (zinc finger protein 292)
- YWHAQ (tyrosine 3-monooxygenase/tryptophan 5-monooxygenase activation protein theta)
- RPS6 (ribosomal protein S6)
- P4HA1 (prolyl 4-hydroxylase subunit alpha 1)
- CAVIN1 (caveolae associated protein 1)
- ZFAND3 (zinc finger AN1-type containing 3)
- RPS2 (ribosomal protein S2)
- ITCH (itchy E3 ubiquitin protein ligase)
- RABGEF1 (RAB guanine nucleotide exchange factor 1)
- RPL26 (ribosomal protein L26)
- RPL7 (ribosomal protein L7)
- KMT2C (lysine methyltransferase 2C)
- ADM (adrenomedullin)
- DLG1 (discs large MAGUK scaffold protein 1)
- WAC (WW domain containing adaptor with coiled-coil)
- OGA (O-GlcNAcase)
- RPL12 (ribosomal protein L12)
- SLC5A3 (solute carrier family 5 member 3)
- TGFBI (transforming growth factor beta induced)
- RICTOR (RPTOR independent companion of MTOR complex 2)
- POSTN (periostin)
- VCAN (versican)
- CLMP (CXADR like cell adhesion molecule)
- GOLGA4 (golgin A4)
- ERO1A (endoplasmic reticulum oxidoreductase 1 alpha)
- RERE (arginine-glutamic acid dipeptide repeats)
- TMEM41B (transmembrane protein 41B)
- ECE1 (endothelin converting enzyme 1)
- UBA6 (ubiquitin like modifier activating enzyme 6)
- ANXA5 (annexin A5)
- TMEM158 (transmembrane protein 158)
- RPL13A (ribosomal protein L13a)
- MRTFA (myocardin related transcription factor A)
- IGFBP7 (insulin like growth factor binding protein 7)
- MRPS6 (mitochondrial ribosomal protein S6)
- B2M (beta-2-microglobulin)
- WSB1 (WD repeat and SOCS box containing 1)
- COL6A3 (collagen type VI alpha 3 chain)
- ANXA2 (annexin A2)
- RLF (RLF zinc finger)
- KPNB1 (karyopherin subunit beta 1)
- DOCK5 (dedicator of cytokinesis 5)
- PABPC1 (poly(A) binding protein cytoplasmic 1)
- TFG (trafficking from ER to golgi regulator)
- NAV2 (neuron navigator 2)
- JARID2 (jumonji and AT-rich interaction domain containing 2)
- AHNAK (AHNAK nucleoprotein)
- S100A6 (S100 calcium binding protein A6)
- RPS12 (ribosomal protein S12)
- SIPA1L3 (signal induced proliferation associated 1 like 3)
- SRP54 (signal recognition particle 54)
- SFTPA2 (surfactant protein A2)
- ZNF148 (zinc finger protein 148)
- NCKAP1 (NCK associated protein 1)
- PTP4A2 (protein tyrosine phosphatase 4A2)
- TTC3 (tetratricopeptide repeat domain 3)
- YWHAE (tyrosine 3-monooxygenase/tryptophan 5-monooxygenase activation protein epsilon)
- CDC27 (cell division cycle 27)
- RPS3 (ribosomal protein S3)
- SPARC (secreted protein acidic and cysteine rich)
- FLNB (filamin B)
- EFNA5 (ephrin A5)
- PACSIN2 (protein kinase C and casein kinase substrate in neurons 2)
- SETD5 (SET domain containing 5)
- MBOAT2 (membrane bound glycerophospholipid O-acyltransferase 2)
- PDE8A (phosphodiesterase 8A)
- GFPT1 (glutamine--fructose-6-phosphate transaminase 1)
- MED13L (mediator complex subunit 13L)
- TNIP1 (TNFAIP3 interacting protein 1)
- RUNX1 (RUNX family transcription factor 1)
- RYK (receptor like tyrosine kinase)
- FOXJ3 (forkhead box J3)
- PTPN12 (protein tyrosine phosphatase non-receptor type 12)
- ELP2 (elongator acetyltransferase complex subunit 2)
- ELL2 (elongation factor for RNA polymerase II 2)
- SYNJ2 (synaptojanin 2)
- LGALS1 (galectin 1)

Decreased expression (100):
GAPDH, HSPA5, IGFBP3, CD44, NDRG1, TMSB10, UBC, PLOD2, ENO1, GBE1, ASPH, PDIA3, SERPINE1, SOD2, TIMP1, NKAIN3, MT1X, RIGI, LOC112694756, EGR1, JUN, PARP14, EEF2, COL6A1, FN1,
GLIS3, RBMS3, PDLIM5, PKM, WWTR1, RPS27A, MAGI2, ABL2, CALR, HSP90B1, IMMP2L, ZSWIM6, RPS19, NAV1, VDAC1, VCL, OSMR, DCBLD2, FTL, SPDYA, FBXL7, MBNL1, COL1A1, SAMD9, SLC38A2,
SLC7A11, HDAC9, TAPBP, ZBTB20, INTS6, EIF4A1, ARL6IP1, KPNA4, IARS1, DPYSL2, GPHN, IL6ST, SEC24D, ZFPM2, PRELID2, RAB5A, ATXN1, AHR, EGFR, HSP90AA1, SP100, NABP1, PHLDA1, SAMD4A, SETX,
HIVEP2, MAML2, RPS5, CNTN5, DUSP6, GLIPR1, KIAA1217, HDLBP, IFIT3, SON, IQGAP1, ALCAM, CD82, GPC6, FER, HLA-B, SMYD3, MSN, ITGA2, VEGFA, PDE4D, SLC39A14, FBXL17, PPP3CC, UAP1
